Clonal Replacement Tumor-Specific Pd-1 GSE123812 2
Homo sapiens, Enrichr library RNAseq Automatic GEO Signatures Human

Study: GSE123812
Set type: genes differentially expressed between conditions of a GEO RNA-seq study

Up-regulated or higher (250):
ABR ACOT9 ACTN4 ADAM19 ADAM8 AGFG2 AHNAK AMMECR1 ANKRD13A ANXA1 ANXA2 ANXA5 ARF1 ARF6 ARHGAP35 ARHGDIA ARPC1B ARPC2 ATP2B1 ATP2B4 ATP8B2 ATXN1 B2M B3GNT9 CANX
CAPN2 CAPZA1 CASP4 CBFB CCND2 CCNK CD52 CD82 CD84 CD99 CDYL2 CEP164 CFL1 CHMP2A CHST11 CHST7 CLDND1 CLIC1 COTL1 CRIP1 CRTAP CSRP1 CYB5R3 DENND10 DGKH
DIAPH1 DOK2 DUSP1 DUSP10 ECE1 ECPAS EHD4 EIF1 EIF3A EIF4E3 ELMO2 ELOVL5 EMB EPHA4 ERN1 ETV6 EZR FAM53B FAS FBXL8 FGFR1 FLNA FOS FOSB FTH1
GALM GAPDH GATA3 GCC1 GDPD5 GLB1 GLIPR1 GNA13 GPD2 GPRIN3 GSTK1 H1-4 H2BC5 HMGB2 HNRNPLL HSPA5 IDS IFFO2 IFI16 IL10RA IQGAP1 IQGAP2 ITGB1 ITGB1P1 ITPK1
JMJD6 JUND KLF6 KMT5A LCP1 LDHA LIMS1 LPGAT1 LRIG1 LRP8 LRRC59 LRRFIP1 MAF MAP3K5 MAP4 MAP4K1 MBP MEX3C MGAT2 MINK1 MIS18BP1 MXD4 MYD88 MYL6 MYO18A
MYO1F MYO1G MYO5A NABP1 NBEAL2 NCOA7 NFATC2 NIBAN1 NOD2 NR3C1 NSD2 OGDH OPTN OSBPL3 OSTF1 P2RY8 P4HA1 P4HB PCNX2 PCYT1A PDIA6 PDP1 PFKP PFN1 PHACTR2
PHF21A PIEZO1 PIK3R1 PITPNA PLEKHA2 PPP1CA PPP1R12A PPP1R15A PPP1R16B PPP1R9B PPP2R5C PPP3CA PPP4R1 PRDM1 PREX1 PTGER2 PTGER4 PTPN9 PYHIN1 RAB6A RALGDS RAP1GAP2 RAPGEF1 REEP5 RGS19
RHOA RNF149 RNF19A RNF19B RPN1 S100A10 S100A11 SAMSN1 SAT1 SDF4 SEC11C SEL1L3 SEPTIN8 SH3BGRL3 SH3BP5 SIAH2 SLC4A7 SLC66A3 SLC6A6 SLC75A1 SLCO3A1 SLFN11 SMAD3 SMS SP140
SRGAP2 SRGN SRSF7 SSBP4 SURF4 SUSD6 TAGAP TAGLN2 TBC1D2B TBCB TBK1 TEP1 TGFB1 TMBIM1 TMED2 TMED9 TMEM127 TMEM43 TMEM50A TMF1 TMPPE TMX4 TNFAIP3 TNFRSF1B TNIP1
TP53INP1 TPM3 TPM4 TRADD TRAF5 TRANK1 TRIM26 TSPYL1 TTYH2 TUBA1A TUBA1C TUBB4B TXNDC11 UBC USB1 VCPIP1 WDR86 WIPF2 YWHAZ ZC3H12D ZDHHC18 ZFYVE28 ZMIZ1 ZNF831 ZNFX1

Down-regulated or lower (250):
ETFBKMT, SORCS3, ZNF182, GNAI1, TMEM220, EDAR, IL24, FOXO1, EPHB1, SMARCA1, TMIGD2, CEP63, MPP1, PXYLP1, JCHAIN, CNN3, AJAP1, NRP1, RNF175, CLEC4C, ADTRP, PROX2, MPEG1, PFKFB2, ITGA6,
SCML2P2, DSTNP1, ATP8A1, ALDH5A1, PLAG1, CRTAM, SCAI, PTK2, THNSL1, AIF1, CD248, CUX2, TEX10, RP11-206L10.8, RUSC2, NRCAM, PITPNM2, KANSL1L, KLHDC1, LRP6, PDE9A, SUZ12P1, RASA2, PARD3, ZNF844,
GAPT, C20orf96, RP11-327P2.7, SH3RF3, EPB41L3, HIVEP1, IGKC, TNFRSF21, BLNK, SERPINE2, ADGRA3, SDK1, HSF2, ZNF439, NKD1, BTBD3, C1QTNF6, ZNF711, MDM4, C5orf63, SLC60A1, HBS1L, ENPP2, SDK2, RGS10,
C10orf143, BEND5, SATB1, CYBB, NUP43, OGN, XKRX, EXPH5, ATM, GPR160, TMEM263, FLNB, SLC16A10, NUCB2, OR2R1P, ZNF546, CCDC183, ZNF226, SLC15A3, RP3-453I5.2, ZNF496, AGRN, TMEM132A, GAL3ST4, MTRF1,
PPP1R3E, DEPDC7, TTC28, DAPK1, RHOBTB3, AK5, GOLGA8J, TXNRD3, KLHL2, CACHD1, CARMIL1, ZNF135, PDK1, MTHFD2L, GNPNAT1, LRRN3, TBXA2R, HSPG2, MMP28, DSC1, RCN3, DACH1, MPP7, CHML, ADAT2,
SLC35D1, CDCA7L, NBEA, AOAH, SLC8B1, SCML1, TSGA10, NIN, CSF2RB, ANKRD36BP2, MLLT3, PRRT1, MARCHF4, MYO15B, ADAMTSL2, MEF2A, CBFA2T3, NOG, BACH2, NUAK2, HMGN1P3, RAB30, SSTR3, SNX9, KRT73,
PLD4, FCGRT, ABLIM1, ADD2, ZNF780B, SMPD3, PECAM1, AC096921.2, ZNF506, TSLIG3B, NPAS2, MEF2C, TMEM268, IRS1, RAPGEF6, ZNF445, ANKRD50, ZNF772, LILRA4, BMP2K, AEBP1, DNTT, TTC24, OXNAD1, NTSR1,
TAF4B, TCF4, KBTBD11, EEA1, NAA16, ZNF708, FAM186B, HEMK2, FANCM, SLC19A1, MTA3, TIMD4, KIAA1958, BCAS4, TGFBR2, WDFY4, CDK18, RNF144B, IRF8, ZNF69, PLXNB2, POLR1HASP, BCL11A, ZNF594, LMO7,
FLT3, ZNF629, PTPRK, SCN9A, HYKK, CCR12P, GSTM3, SCAMP5, RP11-701H24.9, IGF1R, MYB, CHI3L2, RNF144A, MTFR1, HOOK1, PTPRS, OCRL, SSPOP, ZNF662, MSH2, DACT1, MTCL2, CA6, GRIK5, STRADA,
ARRDC5, PDE7A, ZNF141, CRLF3, PALS2, HSBP1L1, SOX4, PTGIR, FAM184A, PAIP2B, CEP41, MOCS1, AC069154.4, PRXL2A, BNIP3, MARCHF1, UBE2E2, DNAH6, HAVCR1, CTC-471F3.5, USP44, ASIC1, ZHX3, SCNN1D, FLT1
